Set: CRCGN015_MCF10A.TP53.M_24H:P16
Species: Homo sapiens
Database: Harmonizome dataset Carcinogenome Chemical Perturbation Carcinogenicity Signatures
Description: amsonic acid 100.55 um perturbation at 24 h in MCF10A.TP53.M (Carcinogenome)
Set type: small molecule perturbation
Association: gene-small molecule perturbation associations by differential expression of gene following small molecule perturbation
Measurement: gene expression by L1000 assay

Increased expression (462):
KIF5C, RALA, NUCB2, MMP1, DNMT3A, UBE2L6, LILRA3, TNFSF15, SYNPO, SP140L, GRB7, DPYSL3, SPDEF, BAX, DOCK4, GBP1, ADGRL4, TBC1D31, PLVAP, ECHDC3, SLC16A10, BZW2, CCL2, SH2D3A, PTGS1,
EFEMP1, COQ4, TMEM140, PECR, GUCY1A2, CUL1, TRAIP, SERPING1, DENND2D, C1RL, GIMAP4, FOLR3, STK16, ADGRG6, LIMK2, NUDT15, MMRN2, KLF7, AP1S1, E4F1, DDN, LRP5, STX4, ANKRD6, PISD,
IQSEC3, ZNF623, PLEKHA1, FGG, TMPRSS3, ESM1, C5AR1, AOC3, GALNT14, NSUN5, BCKDK, DNAJC2, HSPG2, ORAI3, PTK6, SOX11, CNKSR1, ZNF696, TGFB3, SCARF1, BUB1B, RAD51AP1, ARID5B, PRRG4, AURKB,
AQP9, LOC124900275, GSDMB, JUP, HPGDS, OIP5, GIMAP6, TIE1, AOPEP, PLEKHO1, KITLG, F5, GUCY1A1, S100A1, TKTL1, ACTG2, WDR33, KCNN3, CEACAM8, ZNF7, JCAD, ACP5, MMP10, CRABP2, PCDH17,
RIGI, FANCF, ZNF273, CYP3A5, RTN2, MSR1, FST, ST20-MTHFS, CLEC5A, CXADR, MMP8, IGF2BP3, IFT70A, CA3, CD101, MORC3, VAV1, PATJ, ZNF764, LRRC17, ALPK1, CD93, MTAP, S1PR1, PXDN,
PARP16, PCK1, FLT1, SMAD3, SULT1B1, WDR73, FABP4, CFHR2, VRK2, ELAC1, ANGPT2, RASL12, TUT1, GPD2, BRIX1, GALP, NKIRAS2, DNALI1, LSM14B, VILL, EGFL6, SPTLC3, EPHB6, CYP4B1, CDK17,
RAI14, HOOK1, IFRD1, NOX4, CYP4F3, HSD17B11, NIT1, SLC2A5, TRAPPC6A, FBXL6, CCDC102B, NOL3, ADGRE3, CIRSR, CERK, CTNND1, CD40, NGRN, ZC3H3, MED9, MEF2C, SLC16A5, VEGFA, CASP5, SLN,
METTL22, EMSY, OXLD1, KCTD15, CDH5, ANXA10, DHRS9, WDR7, PPP1R12B, TRIB3, ZNF586, VWF, EPS8L1, BET1, GINS1, IL36R, REXO5, YTHDF1, HYI, FTCD, AZGP1, DDX60, PECAM1, IL18R1, CPSF4,
TNNT3, NPR1, PCDHGA8, PPM1E, KNTC1, GBP2, MMP23B, RND3, ACADSB, ZNF667, ERBB4, MAPK11, MTX1, ARMC1, TNFSF4, F2RL1, ALKBH4, IMPACT, BCL6, EGLN3, SBDS, TRO, PGM5, GPC5, RTL8A,
PPP1R16B, GADD45A, ZNF250, N4BP1, MYBPC2, SIX3, CDHR2, CPSF7, CREBL2, CDA, TBC1D8B, SLC28A1, UGT1A10, SPEG, HACD3, CSAG2, SNN, ARL4C, TNNI2, PDLIM3, RFPL3, ST6GAL1, MMP14, DKK3, SIRPA,
PALM, TRIM56, ANXA9, DNAAF5, GPR65, PLAAT4, USP24, CTBS, PMP22, TNFAIP6, COL4A1, EVL, COL17A1, CFH, PALMD, CCL7, TOPBP1, AMPD2, GATAD1, NUAK1, AIRIM, PCDHA9, PRSS16, DAND5, ITIH4,
CPT2, MOGS, ITGB6, BCL2A1, IL15RA, TLR1, IL18RAP, FRMD4B, CRYZL1, COL18A1, KIT, CYP4F11, GTF2H4, NR5A2, CREB1, PEX26, CYP2R1, CXCL9, DIPK1A, OSBPL1A, GTPBP2, FZD1, BTNL8, SLC11A1, EDN1,
EFNB1, ISL1, IKBKB, THBS3, RFPL2, BLOC1S1, WDR19, DENND5A, RARRES2, FBXW11, ETNK2, QTRT2, NEMP1, CCDC68, DUSP3, NDUFA7, SPG11, CP, ANKRD40CL, SPSB1, SARM1, NAMPT, H2AJ, ARL14, LIPF,
PKP2, FJX1, ACKR3, PLN, ST3GAL2, MEST, INHBB, ITFG1, TRIM15, EMCN, ITGB1BP2, TEDC2, IL10RB, ATF3, RGCC, NSD1, EPPK1, CNNM4, MTFR1, OTOR, ZNF492, ARAP3, IGFBP5, RMC1, BCAM,
PGLYRP1, THEMIS2, CSRNP3, PMS2, REC8, RNF2, PARP6, POLE, EHHADH, IL13RA1, ECEL1, RHOBTB1, CEP70, TYW2, ITGAM, KCNMB4, BYSL, SLC6A12, EYA4, ITGA6, BEST1, ANGPTL4, ACP2, MYCN, AP3B2,
CFI, MAP4K2, TM4SF4, NAA80, HESX1, TULP3, METTL1, ARF3, DNMT3B, KIF22, TMEM127, ARL17B, ANG, MRPS10, TRPV6, YIPF4, ORC6, ANGPT1, PSORS1C1, MATCAP2, PIGB, CAV1, JUN, EOGT, NPL,
CFAP298, TNFRSF9, ORC4, CAMK1D, HTRA1, DAPK3, NUP107, CYP46A1, ERV3-1-ZNF117, POU5F1, IL4R, SOD2, MTERF4, CPA4, KLHDC2, TCF7L1, NRBF2, ALOX12, STARD5, MECOM, MCAM, GOLGA6L9, CD24, PRKX, SULF1,
GPR171, YEATS4, PHOX2A, CDADC1, STON1, DERL1, NPTX1, TNFSF14, CYBRD1, COG7, BIRC3, SOX12, MRPS11, SAMSN1, GFOD2, HYOU1, CNN3, PFKFB3, GDAP1, TMEM135, SULT1A2, GPR4, RPGRIP1L, ARHGAP8, CAMKV,
TAF11, CCDC57, FPR2, PDE1B, LILRB2, TNNT1, OSTM1, FLVCR2, HPCA, PHACTR4, LSP1, ORM1

Decreased expression (261):
HSPA8, ENOPH1, TM9SF3, RPIA, BASP1, PCCB, CD81, ANXA2, BLCAP, ALDH7A1, PIH1D1, FBXO7, MLEC, TMEM9B, CBR3, RPS5, SORBS3, CH25H, SH3YL1, LRPAP1, FOXO4, PRCP, TSG101, RPN1, SUCLG2,
FASTKD5, RPL21, PTS, RNF11, COPS4, B4GALT3, TAC4, APLP2, POLR1A, ILK, NDUFV1, MYC, UBB, RAP1GDS1, RPL34, UQCC1, STT3A, CDC20, EIF3L, SLC41A3, AKR7A2, DDX42, MRPL3, GRAMD2B, RPS13,
RBM15B, NPTN, FBL, TUBG1, MOXD1, DCPS, CMPK1, SEC31A, MAGED1, SLC25A5, PPP6R1, IGBP1, PPP1R8, PPIH, NAV3, PUM3, NKX2-2, COMMD1, ARAF, RPL6, SLC26A2, CIAPIN1, THTPA, HEXB, NPC2,
MKNK1, NOP53, TMEM109, RPL19, CTSL, RPS16, EI24, CASK, NDUFB1, GLRX5, GLB1, ANXA5, ACTG1, EIF3D, DNAJA1, TALDO1, RPL27, STX18, FCGRT, ST6GALNAC2, HOMER1, THAP12, OTUD3, CRTAP, TXLNA,
PABPC4, YAF2, TIMM17B, TEX10, ZCCHC24, RPS4X, RPL4, NLGN4X, TBCA, RPL32, GFPT1, RPS3A, RANGRF, MAP3K4, COPB1, RTRAF, NCOA6, GLOD4, CDC25B, LMNA, SPA17, EXOC3, NME2, KLC1, RPL39,
PSME2, CASP3, CCT3, MTCH1, CST3, MKRN1, PRPS2, PLEKHA4, PSMA3, MKRN2, CD320, ALDH9A1, RPL8, ARF1, PRMT5, HSP90AA1, RPL9, ATP6V0B, MRPL23, DAD1, HMGN2, NBPF3, LY86, CDKN2C, RPS19,
VCP, SYNE3, PROS1, CHIC2, RPS29, SKP1, GNB5, WFDC2, DDX5, SF3B5, RPS27, RBM7, YLPM1, RPS23, SEC61A1, EIF6, MSANTD2, CNIH1, CTSW, ERCC1, PIP5K1B, TUBA1C, CCNI, RPP30, COX10,
RPL38, PSMC6, SIAH2, SLC35B1, EPS8, MRPS2, HNRNPM, RPS12, IRX5, SYNGR3, TMED10, PLS1, PACS2, SUPT16H, ZNF862, CLPB, RAB1B, TOP2B, C2CD5, ACTR10, OAZ1, GPKOW, EIF2B3, AATF, MXRA7,
ATP5MG, SRFBP1, IARS2, TUBA1B, CSTF3, NIT2, RPS15A, ABHD14A, GCNT1, MORF4L1, THG1L, CCT4, SIGIRR, USF2, IPO7, RPL7, RPL11, RPS25, PAPSS1, RPLP1, PEAK1, DDX24, ARCN1, RPL41, THYN1,
RALY, SLF2, IRF8, AZU1, G3BP2, LASP1, PARP2, RPLP0, ARF6, ERMP1, ATP1A4, RPL30, PPA2, GTF2H5, MLC1, BACE2, PRNP, R3HDM2, ARHGAP19, RABGEF1, TIMM10B, DYNLRB1, PNKP, CCDC92, AP2S1,
SNRNP40, SLC7A5, TPT1, EFHD2, RPS10, PINLYP, CPNE3, LRRC59, NNT, RAB4B, RIC8A
